# CGP-52411

Organism: Homo sapiens
Source: Enrichr library LINCS L1000 Chem Pert Consensus Sigs
Set type: genes differentially expressed after treatment with a drug or compound
Resource: https://maayanlab.cloud/sigcom-lincs/#/Download

Up-regulated or higher (245):
TSPAN12 KRT16 DYNC1LI2 TCN1 MFAP4 JCHAIN BPGM COA3 FSTL1 TTN KRT18 BDH2 BCL2L1 RRBP1 CD34 PTN PPFIBP2 TRIM16 PGD LONP1 KRT17 SPRR1A ZNF133 TSKU ITGBL1
COL7A1 SEMA5A FBN2 HIP1R COG7 MCM5 GPX2 MTHFD2 SPRR3 SPAG16 DDIT4 CRCT1 DLK1 ABL1 ADAT1 CXCL13 COBLL1 CH25H PTPRD TPSAB1 CDC25B PIK3C2B NOP53 CHAC1 PDE4DIP
TUBB BHLHE41 AKR1C3 SLC25A11 PSCA COMT SERPINB3 DDX39A PSMB8 IVL MAP7 DDR1 GSTP1 CD69 RGCC MAP3K8 EGFL6 CCDC85B NOTCH3 GTF2IRD1 NPRL2 GSTA4 AKR1C2 ELF3 SPG7
CHI3L1 TALDO1 ACKR3 HOPX ABCC3 ATP6V1F SPINK1 LIG1 FANCL SOWAHC OAS1 GALNT11 TNFAIP8 SERPINB2 HNRNPA3 ASNS TSPO JAKMIP2 NPR3 GCLC NES ITM2A KIF2C FARSA POR
MUC5AC COL5A2 SMAGP TOX DNAJA3 ITPA ATP9A PLPP3 LIMA1 TPSB2 NEBL CTSE SDC4 SUV39H1 RGS5 VPS72 TBX3 TMPRSS11E AKR1C1 PLBD1 SCAND1 GZMB TRIOBP IGLL1 FZD5
FMO2 EGR2 NUP85 S100A12 TNFAIP2 PDE3B EPHA3 ANXA4 SLPI SLCO4A1 SLC12A7 AKR1B10 FAIM HPGD FGFR3 CEACAM6 TP53 ATF3 STX10 TMEM97 PROM1 GABRE RGS1 PITX1 TJP2
CD9 TNFAIP6 AUTS2 SFTPA2 RPL10 P4HTM PSAT1 TMT1A TYMS ABLIM1 PPL BIN1 ADO PTX3 TLE4 GSAP PSMD10 GDF15 SHB KRT13 GINS2 PCNA RCAN2 ST18 PCK2
CDC20 MAGI2 PHGDH TARBP1 PPP1R3C MID1 ZC3H12A COMMD4 ADH5 CAMK2N1 DNMT3B BEX3 SLC6A8 TXLNA UCHL1 PYGB PFN2 CSAD ALDH3A1 GINS1 STC2 PGGHG PI3 IMPA2 IL1RN
CD248 EMX2 ID1 ELN AZGP1 KRT1 KAZN DUOX2 LY6D VEGFA VPS16 LIMCH1 MSLN HMG20B ABHD17A RANBP1 EIF4EBP1 IKBKE COL1A2 IL32 CDC45 ATP11B PRR5 VDAC1 ABHD4
FANCG MXRA7 MTCL1 PBX1 TRIM29 GPX4 CBS CST7 S100P SERPINB6 VNN1 GGA1 PER1 SERPINB4 RPS6KA2 PLAGL1 GPX1 NQO1 SMAD6 POU4F1

Down-regulated or lower (247):
ABHD3 ACSL3 ACTG2 ADH1B AEBP1 AGPAT5 AKAP12 AOX1 APOC1 APOC2 APOD APOH ARHGAP29 ARHGDIB ARHGEF3 ARPP19 ASCL1 ASRGL1 ATAD2 ATXN7L3B AZIN1 BAG2 BAG3 BASP1 BCL10
BIK BZW2 CACYBP CADM1 CALB1 CALCA CASP2 CAV1 CCDC88C CCN2 CCN5 CCNE2 CCNI CD200 CD44 CDC42 CDK6 CEACAM1 CFD CFH CHL1 CHN2 CHST15 CILP CIRBP
CISD1 CLIC5 CNIH1 CNN1 COCH COL10A1 COL11A1 COL18A1 CP CPB1 CPM CPVL CRIP1 CRK CSDE1 CSGALNACT1 CSRP1 CTNNB1 CTSZ DCBLD2 DCLK1 DHCR24 DNAJB1 DNAJB4 DPYSL2
EAPP EEF1A2 EIF4G1 ELF1 ELK3 ENOPH1 ENY2 EVI2A F12 F13A1 F2RL1 FABP1 FASTKD5 FCER1G FCGR2A FGD6 FGL2 FILIP1L FMO1 FNBP1 FOS FOSB FUT8 FXR1 FZD6
GAD1 GATM GCH1 GNA14 GPR137B GREB1 GYG1 HOXC6 HSPA1A HSPA6 HSPD1 HSPH1 IARS2 IGF2BP3 IGFBP1 IGFBP5 IKZF1 IL1RAP INHBA INSR ISG20 ITGB1BP1 ITGB3 ITPR1 KCTD12
KHDRBS3 KLF13 KLHDC8A KLHL24 KLK11 KMO KPNB1 KRT81 LAMP5 LAPTM4B LAPTM5 LEF1 LRRFIP1 LXN MBD2 MCCC1 METAP2 MICAL2 MOAP1 MT1G MTUS1 NCAM1 NLGN4X NOTCH2 NRN1
NSG1 NT5E OAT OSBPL10 OSR2 P4HA1 PBX3 PCP4 PCSK1N PDGFRL PDLIM3 PDP1 PF4 PHLDA2 PLA2G2A PLAT PLK2 PLN PLOD2 PLPPR1 PLXNC1 PMP22 POMP PON3 PPIC
PPP1R13B PPP3CA PRKAR2B PSMD12 PSMD2 PSMD6 PTDSS1 RAB21 RELN RGS10 RGS17 RNASET2 RNF11 RNF139 RNF6 RPF1 RPS6KA3 S100A10 S100A8 SARAF SCUBE2 SCYL2 SDC2 SDCBP SEC23A
SERINC1 SERINC5 SERPINA3 SERPINA5 SERPINE2 SERPINF1 SFPQ SFRP4 SFXN1 SGCE SINHCAF SLC12A2 SLC25A32 SLC43A3 SMURF2 SNX10 SORBS1 SPOCK1 SPTSSA SQLE STC1 TBC1D9 TCEAL2 TENT5A TFRC
TGFBI TGFBR2 TMEM158 TMEM70 TNC TNFSF10 TPP1 TSPYL5 UBE2E1 UBE3B UBR5 UCP2 UGT2B28 WASF1 WLS WWTR1 XPO7 YME1L1 ZBTB18 ZDHHC6 ZNF281 ZNF654
